# BRD-K97067262

Organism: Homo sapiens
Source: Harmonizome dataset LINCS L1000 CMAP Chemical Perturbation Consensus Signatures
Set type: small molecule perturbation
Association: gene-small molecule associations by differential expression of gene following small molecule perturbation
Measurement: gene expression by L1000 assay

Increased expression (346):
ACTL7A, CDHR5, C6orf47, RASSF7, TSPAN1, BTNL3, DNASE1L2, ZNF428, TFPT, EMD, LRRFIP2, TEX11, SIL1, EPN1, CENPO, ANO10, NBR2, AMH, ST3GAL4, B9D2, PAPSS2, AVP, PDIA2, NAAA, TNFRSF13B,
TAF6L, AGER, CDC42EP4, MATN4, XRCC1, TMEM160, GAB2, NFKBIL1, SIVA1, MALL, TMEM164, GSDMD, TUBA3D, RBPJL, TMUB2, TPH1, PRKACA, GBX1, VWA7, MED9, FANCE, NUDT2, SEC24C, TCAP, CEACAM3,
TTLL5, GUCA1B, CCDC57, GRK1, POU2F2, ACADS, ANKRD40, INF2, ZFYVE9, TEX264, PMVK, PRDX6, NECTIN2, SLC6A2, AGPAT2, ZNF839, HIF1AN, GAA, PRMT7, RPS6KB2, TRPM4, PADI3, UNKL, ALOX15, ZNF419,
PRPF31, ITPKC, DKKL1, IGFLR1, KANK3, FMNL1, NDUFS6, KLK14, WDR62, PRRG2, NOS2, BLTP2, PRSS22, MXD4, TPSD1, NDUFA3, CHRNB2, PHB1, UNC93B1, ILRUN, TACO1, MTHFSD, PRKCG, PIGT, LAX1,
GFER, ZNF771, FER, CLEC10A, CRYBB3, VPS4A, SLC48A1, BIN3, CARHSP1, CSF3, ADCYAP1R1, ZNF212, FGF21, OBP2A, CIDEC, CIRBP, SEMA3B, TRPC4AP, BCL2L11, MYRF, CASZ1, R3HCC1, DNASE1, PEX2, CSK,
TEDC2, LIG1, SPTBN4, CLBA1, FKBP6, LRRC20, RPS9, TSR2, SAMD4B, CBR3, CHST5, SLC35C1, DOC2B, DAG1, CLDN3, MBD1, HADHA, ZNF205, GJA8, MBL1P, UNC119, PEBP1, HABP4, NPHS1, TSEN34,
GNAI2, SLC9A6, ACTR1A, ZBTB24, ESPN, SNAPC2, RETSAT, WNT7A, SLC6A7, KMT2D, BST2, FRMD1, TBC1D17, RAB35, MGAT3, DNAAF8, TTC23, SMARCD2, MYCNOS, IKBKG, APOL2, EIF5B, ALOX15B, TH, NDUFB7,
HDAC11, LIPE, DHX58, PSAP, ACSM1, RAB11FIP1, HTATSF1, CDCA4, POMT2, FRMD4A, SLC38A12, SCNN1B, HMX1, OXT, GLB1, SEC61A2, ZSCAN2, ZNF821, LSM7, PICK1, CFDP1, PFDN6, GPAA1, P2RY6, GPR173,
GDPD2, NAA10, PCDHA10, MAP4, PMM1, DHRS11, STRN, ENDOG, ANPEP, ZNF586, MCUR1, KLHDC4, ANGEL1, CYP4F12, CGB3, BRME1, PLLP, OR1F2P, PRKAG1, TWF2, DGCR6L, CD1C, BUD23, FNDC11, CRYGC,
APOA4, BTNL8, MAFG, C1orf35, PODXL2, TUSC2, ARF5, ERCC2, LMAN2, TUT1, SLC68A1, SYT5, SLC16A3, CACFD1, PTPRS, NKX3-1, EEF1D, ARHGEF3, LMX1B, ACVR1B, FARS2, FGF18, OSGEP, TMEM62, AAGAB,
PPIG, ADAMTSL4, LPCAT3, GIT1, MOSPD3, LETM1, SHC3, NR2F2, AKT1, ZNF592, CLTB, SLC13A4, ENPP2, B4GAT1, ABCD1, NPFFR1, LRP3, PRR34, SPINK5, VIPR1, IFNAR2, IDH3G, PAOX, LIMK1, SLC6A11,
LAGE3, PCDHA5, HS6ST1, OSGIN1, CD1B, CAMK1, MZT2A, FZR1, DYRK1B, FDFT1, CHRNA6, FOXO1, GP9, EBNA1BP2, LAMA2, MT1M, MC1R, KRT3, CALY, TLE6, KCTD17, ZNF358, GPR107, GJB1, SERPINA5,
ICAM5, ACSF2, TGM3, HAUS7, CPTP, TJP3, LRCH4, SFMBT1, AURKB, PQBP1, LTBP4, SCNN1A, IBA57, RAPGEF3, WFS1, ATXN3, GPRIN2, SCAND2P, HEYL, TPPP, PCSK5, SAP30BP, MKRN3, THEM6, KCNIP2,
DDA1, GNAT1, FDXR, OAZ2, ADGRB1, IRAK4, HNF1B, C3orf36, SMPD3, THAP3, GHSR, FAM168B, MAL, USP4, SDK2, DSC2, SLC26A3, PNMT, SNX19, NAGPA, FZD8

Decreased expression (273):
PPFIA4, DLG2, RIT2, PARP8, ZNF74, SRRM1, PKD1, MTREX, TMEM50A, CASD1, CRMP1, CYP39A1, MLLT3, TECTA, PHACTR1, AZGP1P1, KCNMB1, GABRA6, IFNA4, MRPS14, SCARF1, DGKB, RUNX2, EIF2B1, RASA1,
RBFOX2, GCLC, ITPR1, TRPM2, ACTC1, MAPK1, ISG20L2, SLC34A1, MAGIX, TPST2, SPP2, HDHD5, AP1AR, NAA50, RFX7, STRAP, SLC2A2, MAK16, TOPORS, ST3GAL6, COL8A2, CDK2AP1, NMBR, KCND3, PTPN12,
SEMG1, NID2, LRRC37A4P, CA1, ITGA1, TARDBP, COL4A1, SYN3, CTAGE11P, DENND4A, SDCBP, ARMCX1, NAV2, SULF1, FZD7, SLC16A2, SNTB1, COLEC10, ADAM22, NFASC, SPTA1, DPY19L2P2, CYP4A11, LINC00339, SIRT4,
VPS45, EIF3I, PRUNE2, SEPTIN2, RHCE, DNM1L, ADH6, YRDC, CACNB4, RRM2, KLRG1, CACNA1A, GSAP, LCK, KMO, ZNF141, DIAPH3, TAF9, ACSL6, PRKG1, NOX4, NRXN3, MYL4, CCNB1, DDI2,
ZNF280D, BCLAF1, ABCB7, PLPPR1, CCNB1IP1, PPM1F, PTEN, ARHGEF12, H2AX, FLI1, ZMYM2, POU4F2, RNASEH2B, DIO1, ZNF442, RNF44, AMT, C1orf105, LDLRAD4, KCNH2, ZNF93, IRAK3, ISL1, IL2RB, GNA14,
GNPAT, ENTR1, LAG3, PYCR1, STC2, KCNMA1, TRMT11, CD33, CLEC4E, KCNJ3, BRINP1, ESRRG, ZNF214, GMPR2, ST8SIA3, KCTD3, MPL, ATF7IP, MNDA, CYP3A7, SF3B1, ZFY, CNNM1, BCKDHB, IFNA14,
KLHL3, BHMT, HECW1, RBM4B, TAB1, KCNAB1, PRR16, OPCML, FRMPD4, MBD4, DNAAF2, DNTTIP2, NEK1, PPP4R1, AAK1, MRPS30, FGR, FAM169A, CCL16, CDH7, ADARB1, ARGLU1, TAT, DDX47, COPZ1,
CACNB2, FOXN2, SLC6A1, UBR2, GPSM3, MEF2C, HADHB, TSPAN9, TCERG1, ALG6, SLC4A1, ZIC3, TAS2R14, PPARGC1A, TRPC3, LECT2, RIC3, LBH, RAB27A, RGN, ACTL6A, SCUBE3, UCP1, FERMT2, CRKL,
UNC93A, PWAR5, TEX15, GABRB1, NANOG, PAH, SERPINA7, AGPAT5, DIS3, TNC, CNKSR2, CCR1, GPATCH2L, ZNF345, CAPN1, LRRTM4, FPR2, PIK3C3, UBA2, TRPC4, BMPR1B, KCNB1, GSTM4, IPO13, ELP4,
SLC22A3, ATG10, APOF, IFNA10, PLXDC1, NID1, TCP10L, SHQ1, IPO5, ZFR, PRPSAP2, MASP2, CNR1, FBXO5, COX10, ANKRD13C-DT, CUL4A, LTN1, LRCH1, NDUFA5, LASP1, TOX3, ZNF675, GSPT1, LATS1,
FGF12, CSF3R, LOXL2, ASCL3, P2RX7, CDC27, ITGA4, NEU3, THRA, TMEM248, SLC14A1, CYP3A4, B3GALT2, TEX41, SRSF6, APOA2, PPP1R3C, CDIP1, CETP, GNA12, FYN, RSU1, FGF14
